Organism: Homo sapiens
Source: CM4AI KOLF21J CRISPRi Gene Perturbation Atlas, Harmonizome

Up-regulated genes (186):
FAM240C, JUNB, CYP7B1, TP53I13, TPH1, TG, PRB2, SMIM35, PCDHGB4, OXGR1, POU2F3, CERKL, MUC20, OR1B1, ABCC11, ST3GAL4, GARIN1A, SDSL, RNF113B, MUSK, ABCG5, ASPA, PAX7, MORC1, ADAMTS15,
RFPL2, SEMA3D, IRF6, CPNE8, LRRC31, NOTUM, SUZ12, PRR20G, PGC, NRROS, PTPRH, CYP2E1, NUPR1, DIO2, LAPTM5, PLEK2, PRG3, RASSF6, AJM1, LRRC74A, PCDHB10, VMO1, UQCRH, SLC26A4, CRYGA,
ATP13A4, JCHAIN, TYROBP, CFAP73, RPL13, GAS6, GATA4, GJA9, MIGA1, CABP7, GPR83, FOXJ1, ZNF578, PLA2G4D, TLR1, SMIM45, LUC7L3, HOXD13, SRRT, OR4F17, SUSD2, ACTL8, TAS2R46, FMOD, PRDM16,
DOK2, C1GALT1C1L, HYKK, ACTR3C, KRTAP5-11, C17orf107, SLC2A2, FOXR1, FOXP3, ITGAD, ENDOU, TEX13B, EEF1G, TFCP2, PFKFB1, PCDHAC2, KCNQ4, PCDHB8, ABCC12, TRPM8, KRT80, BTRC, ACAP1, C9orf50, ANGPTL3,
B3GNT6, OR7C1, RPL19, COPZ2, OPRK1, FAM135B, PLEKHA8, PSIP1, SERPINF2, TPPP, TMEM139, ZNF750, CIROP, ZNF696, PTP4A1, MS4A13, TMEM89, PDYN, WFDC6, PGBDF, SCG2, INHBC, SHCBP1L, PCDHB11, TMPRSS13,
ALDOB, ASB4, ELOA2, TMEM270, S100A4, PTK6, CASP5, DNMT3L, FCER2, C1QTNF8, ODAPH, DOK7, GJA3, CTSS, SVOP, AADACL4, PSMB7, ELFN2, CNOT9, NEURL3, POM121L2, ASB10, ERV3-1, SMAD5, RDH8,
FATE1, TAGAP, PNPLA4, ANKS4B, PIP, SIAH3, GBP3, ZNF526, HNRNPM, KDM7A, NPR3, VCX3B, TUBD1, GH1, PCDHB12, GJA4, TRPV3, ITIH6, ZACN, PASD1, HMGCLL1, ADIRF, C1QL3, DMRTA1, TEX15,
IL36R, CNR2, GARIN6, HNF1B, CFAP65, ANP32D, POTEF, PKM, NMUR1, RDH14, SMG9

Silenced gene: TDGF1
